Organism: Homo sapiens
Source: CM4AI KOLF21J CRISPRi Gene Perturbation Atlas, Harmonizome

Up-regulated genes (281):
EDAR, PRICKLE4, ZNF343, TFPI, C1orf210, HSD11B1, CNOT3, IGSF22, SULT6B1, EIF2B1, DNAAF1, ZNF25, TMOD1, MUSTN1, NKX2-6, SGO1, GALR2, ENDOU, TIPE1, TAMALIN, KLK7, LAMP5, DLX4, TMEM229B, EIF4E1B,
SHISA8, B3GALT5, DNAJC14, FGF9, PLEKHG1, NPM2, LGMN, TTK, FAM20B, GLRA1, CXCR4, FMO3, FANCD2, FNDC8, ANKRD53, VSIR, LOC124904542, CRIP2, KLK8, DPEP1, CBLN1, TDRD12, CORIN, UNC5A, C21orf140,
CERKL, ADRB2, TIE1, MYO7B, DKK2, GBP3, CRY1, C2orf66, BSPH1, AHI1, MYOZ1, NXPH4, HLA-DMB, ZC3H11C, EGFLAM, MS4A10, ALX3, RPL12, THRSP, PCYOX1L, DEUP1, DOK2, SLC1A2, HMX1, MEPCE,
PHYHIPL, NPHP3, PCDHGB3, ZNF415, TEX11, KCNE1, STARD5, ZNF584, NLRP11, CD52, TRPM8, KLK4, PCDHGB4, SERPINB6, LBP, SERINC4, TMPRSS7, KRT27, MYCN, RIPK1, ADRA1D, SRD5A2, NANOS3, IGFBP3, CLCNKB,
CCDC158, ALX4, PTGER4, IBSP, MYL7, MIA, EBF3, BTF3L4, EFCAB3, FOXP2, TLDC2, MECOM, MAPK15, SAMD15, NPFFR1, DEGS2, H3C14, MYBPC1, PLA2G4E, ABCA12, SELENOK, DDX47, TMIGD2, GDA, CSMD3,
SYNPO2L, DYSF, NDUFAF7, ADAM11, NPPA, TAGLN, FOXO3, SPDYA, EMCN, TRPV6, HAPSTR2, DNAH12, RASGRP3, DNAJC19, PAX6, TENT5D, ACOT7, ANXA8, SH3TC2, FZD1, RPP25, MYBPC3, KLHL1, PHGR1, PARP10,
TCP1, FAF1, CFAP221, TSKS, LRRTM2, CXCL2, SLC6A2, ST8SIA4, TBC1D28, SLC28A1, PIH1D2, ANKRD63, SLC4A9, SUSD4, SERPINB8, TM4SF19, LY6H, ADAM7, ABLIM3, GGA3, EIF3CL, FANCC, FKBP1B, SLC6A3, TLCD2,
MUC16, TUBB1, CNR1, GCNT3, LRTM3, CSDC2, VEGFD, MRPL22, DNAJC10, WNT9B, EPHA3, EXOC3L1, ARHGAP36, ARHGAP40, GOLGA1, RSBN1L, MTG1, CDH26, GSTT2, LCN2, TSLP, PCDHA1, ZAN, PGM3, ARR3,
IQCN, SUN3, CLEC19A, SLC17A6, NPAS4, IL12A, NGEF, MYL9, SPRED3, ARL11, LMOD3, MTMR11, ETFBKMT, UHRF2, TEKT3, ZBTB18, IFIT1B, PCDHA13, OTOGL, SPI1, APBB1IP, ALOXE3, TXNDC8, PAX8, SPMIP8,
SAMHD1, MMP20, C11orf96, CUEDC2, OXGR1, SLC7A11, RAB3IL1, TBX20, TICAM2, PLA2G4B, S100G, OR2B6, RSPH10B2, SLC35G5, SLC6A17, C19orf53, DRD3, PCDHB4, SLC38A8, SULT1C4, OTOA, SCIN, TNFAIP3, TMEFF1, SLC25A27,
KIFC2, MAMDC4, EFCAB9, SPON2, CCDC187, RXRG, CCDC170, GLYATL3, SRGAP2C, GRAPL, CYP26B1, ISM1, GRIN3B, MEIG1, ATP13A4, CXCR5, RASSF10, ASB5, HRH2, ITLN2, ELAPOR1, ZNF112, TXLNB, OR4D9, ADAM21,
CLDN15, SLC26A8, ARL14EPL, SLC3A2, DUSP14, CNKSR2

Silenced gene: OXNAD1
